Organism: Homo sapiens
Source: Harmonizome dataset Tahoe Therapeutics Tahoe 100M Perturbation Atlas
Set type: drug perturbation
Association: gene-drug perturbation associations by differential expression of gene following drug perturbation
Measurement: gene expression by RNA-seq

Increased expression (100):
PCBP2, RBPJ, HSP90AA1, EEF2, KMT2E, ERO1A, EZR, FAM13A, PPP1R15A, SSBP2, FAT1, HELZ, CAMTA1, APLP2, RCOR1, ZNF608, ENO2, CCNL1, ZNF292, RYBP, HIVEP2, FN1, NAMPT, QKI, DYRK1A,
RPL3, KDM6A, HILPDA, XPO1, RAB18, UBA6, PER1, ZNF451, P4HB, HDGF, FLNA, CITED2, SUPT5H, PHLDA1, TSC22D2, PCM1, SOX6, ATOSA, LMCD1, PFKFB4, NDRG1, POTEF, NUP58, ADAM17, IGFBP3,
VEGFA, SEPTIN7, RNASE3, INSIG2, TENT4A, HERC3, CNOT4, USP3, TFG, COPA, ABCA5, ZMIZ1, ECT2, ARRDC3, HMGA1, ARHGAP12, SRP54, BACH2, ANKRD36B, TAC4, PIK3C3, ZNF462, FGD4, CABIN1, YAP1,
NCOR2, RPSA, KIF5C, CNOT6L, SHC1, CORO1C, SLMAP, GATA6, TMF1, RNMT, MED4, MAFF, RIOK3, ZSWIM6, TRA2B, CDK5RAP2, BRD2, TENT2, KPNA4, HYOU1, OGA, PSMD14, FOSB, NFKB2, EXOC5

Decreased expression (100):
- GAPDH (glyceraldehyde-3-phosphate dehydrogenase)
- PTMA (prothymosin alpha)
- B3GALT1 (beta-1,3-galactosyltransferase 1)
- PDE4D (phosphodiesterase 4D)
- VCL (vinculin)
- HSPA5 (heat shock protein family A (Hsp70) member 5)
- AHNAK (AHNAK nucleoprotein)
- TPT1 (tumor protein, translationally-controlled 1)
- NBEA (neurobeachin)
- TMSB4X (thymosin beta 4 X-linked)
- FOXP1 (forkhead box P1)
- SCD (stearoyl-CoA desaturase)
- IMMP2L (inner mitochondrial membrane peptidase subunit 2)
- EGFR (epidermal growth factor receptor)
- ACTG1 (actin gamma 1)
- TXNRD1 (thioredoxin reductase 1)
- ADAM10 (ADAM metallopeptidase domain 10)
- RBMS3 (RNA binding motif single stranded interacting protein 3)
- S100A6 (S100 calcium binding protein A6)
- ENOX1 (ecto-NOX disulfide-thiol exchanger 1)
- CPED1 (cadherin like and PC-esterase domain containing 1)
- PKM (pyruvate kinase M1/2)
- STAT1 (signal transducer and activator of transcription 1)
- PYGB (glycogen phosphorylase B)
- CACNB4 (calcium voltage-gated channel auxiliary subunit beta 4)
- RPS6 (ribosomal protein S6)
- SMYD3 (SET and MYND domain containing 3)
- MINDY2 (MINDY lysine 48 deubiquitinase 2)
- RPL12 (ribosomal protein L12)
- NFAT5 (nuclear factor of activated T cells 5)
- INPP4B (inositol polyphosphate-4-phosphatase type II B)
- LPP (LIM domain containing preferred translocation partner in lipoma)
- LOC112694756 (uncharaterized LOC112694756)
- OSMR (oncostatin M receptor)
- TNFRSF11B (TNF receptor superfamily member 11b)
- CCND1 (cyclin D1)
- EIF1 (eukaryotic translation initiation factor 1)
- PDE4B (phosphodiesterase 4B)
- ZBTB20 (zinc finger and BTB domain containing 20)
- PABPC1 (poly(A) binding protein cytoplasmic 1)
- ARL4C (ARF like GTPase 4C)
- DOCK3 (dedicator of cytokinesis 3)
- EFNA5 (ephrin A5)
- LDHA (lactate dehydrogenase A)
- RPL35A (ribosomal protein L35a)
- RPLP2 (ribosomal protein lateral stalk subunit P2)
- RPS19 (ribosomal protein S19)
- NF1 (neurofibromin 1)
- TM4SF1 (transmembrane 4 L six family member 1)
- ZMYND8 (zinc finger MYND-type containing 8)
- RPL34 (ribosomal protein L34)
- TTC28 (tetratricopeptide repeat domain 28)
- RPS13 (ribosomal protein S13)
- HDLBP (high density lipoprotein binding protein)
- RPL19 (ribosomal protein L19)
- RPS8 (ribosomal protein S8)
- RPLP1 (ribosomal protein lateral stalk subunit P1)
- RPLP0 (ribosomal protein lateral stalk subunit P0)
- RPS24 (ribosomal protein S24)
- SLC38A2 (solute carrier family 38 member 2)
- MTHFD1L (methylenetetrahydrofolate dehydrogenase (NADP+ dependent) 1 like)
- ALDH3A2 (aldehyde dehydrogenase 3 family member A2)
- PHF14 (PHD finger protein 14)
- EIF4G3 (eukaryotic translation initiation factor 4 gamma 3)
- VPS13B (vacuolar protein sorting 13 homolog B)
- RPL26 (ribosomal protein L26)
- RPS23 (ribosomal protein S23)
- FLNB (filamin B)
- PTPRG (protein tyrosine phosphatase receptor type G)
- RPS25 (ribosomal protein S25)
- ANK2 (ankyrin 2)
- TAS2R14 (taste 2 receptor member 14)
- KLF3 (KLF transcription factor 3)
- CLIP1 (CAP-Gly domain containing linker protein 1)
- RPL7A (ribosomal protein L7a)
- NAP1L1 (nucleosome assembly protein 1 like 1)
- NFE2L2 (NFE2 like bZIP transcription factor 2)
- RPL11 (ribosomal protein L11)
- EXOC6B (exocyst complex component 6B)
- CMSS1 (cms1 ribosomal small subunit homolog)
- GCNT1 (glucosaminyl (N-acetyl) transferase 1)
- TCF12 (transcription factor 12)
- BMP10 (bone morphogenetic protein 10)
- AGAP1 (ArfGAP with GTPase domain, ankyrin repeat and PH domain 1)
- RPL31 (ribosomal protein L31)
- NT5C2 (5'-nucleotidase, cytosolic II)
- S100A4 (S100 calcium binding protein A4)
- RPS27A (ribosomal protein S27a)
- CDC42BPA (CDC42 binding protein kinase alpha)
- RPL4 (ribosomal protein L4)
- RSL1D1 (ribosomal L1 domain containing 1)
- HNRNPK (heterogeneous nuclear ribonucleoprotein K)
- GNAS (GNAS complex locus)
- KPNB1 (karyopherin subunit beta 1)
- GLI2 (GLI family zinc finger 2)
- NCEH1 (neutral cholesterol ester hydrolase 1)
- DIAPH2 (diaphanous related formin 2)
- SPIDR (scaffold protein involved in DNA repair)
- RTN4 (reticulon 4)
- TBC1D5 (TBC1 domain family member 5)

Set: Baicalin_SNU-1
Baicalin perturbation in SNU-1 cell line (Tahoe Therapeutics)
